Set: Folic acid_MIA PaCa-2
Species: Homo sapiens
Database: Harmonizome dataset Tahoe Therapeutics Tahoe 100M Perturbation Atlas
Description: Folic acid perturbation in MIA PaCa-2 cell line (Tahoe Therapeutics)
Set type: drug perturbation
Association: gene-drug perturbation associations by differential expression of gene following drug perturbation
Measurement: gene expression by RNA-seq

Increased expression (100):
TP63, PSD3, IMMP2L, BCAR3, DST, H1-0, RAD51B, FMNL2, STAT1, DPYD, VCL, CD44, PTK2, WWTR1, ADGRG6, PARP14, MKI67, IL1RAPL1, ERRFI1, RUNX1, FAF1, RNF213, SPIDR, SPATS2L, HNRNPA2B1,
VMP1, SPAG9, PRELID2, ECT2, POLA1, DPH6, BIRC3, TBL1XR1, ITGB1, SMURF2, CEP128, SLC20A1, GNGT1, DIAPH3, ZC3HAV1, CAPRIN2, RAB27B, CMIP, BIRC2, SMYD3, ZBTB38, RIGI, ERC1, SDCCAG8, IGF2BP3,
TRIP12, SP100, SRPK2, SMC4, IFIH1, CDK6, LRBA, RTTN, PMEPA1, CFAP299, EXOC6B, WARS1, TPRG1, DDX60L, BMERB1, ZNF644, SLCO1B3, OAS3, PTPN12, NUCKS1, EXOC4, SMAD3, PARD3, MYH9, DNAH14,
ANLN, MNAT1, TOP2A, PPP6R3, METTL15, KPNA4, USP9X, FOXP1, USP12, RRM2, THSD4, DYNC1H1, SVIL, CDKAL1, PARP4, AHNAK, CNOT1, TAS2R14, RERE, IFIT3, RSRC1, IQCJ-SCHIP1, ZNFX1, BRWD3, COL6A3

Decreased expression (100):
GAPDH, VIM, HSP90B1, RPS6, TMSB10, RPS8, PTMA, HSPA5, FTL, RPS19, NFAT5, SCD, MT2A, P4HB, RPL37A, ZFP36L1, HMGA1, RPL12, RPL35A, ERO1A, RPL37, KTN1, SERPINE1, PABPC1, CANX,
HSP90AB1, RPL31, RACK1, FTH1, RPS23, RPL36, LDHA, RPS25, GNPDA1, RPL26, RPS12, RPS3, TPT1, CALR, LOC112694756, RPL36A, MAP1LC3B, P4HA1, RPL23, CSMD3, RPS14, EEF1G, RAI1, POTEF, RPL19,
PDIA3, HLA-B, RPLP1, ENO2, RPS13, GOLGA4, TMEM123, RPL35, RPS27, MINDY2, TTC3, RPS29, RPS16, RPL17-C18orf32, RPLP2, EIF1, EPHA4, RPL5, LMAN1, LOXL2, EGR1, PGK1, EEF2, RPL11, PLIN2,
RPS27A, WSB1, KCNMA1, RPL34, TXNIP, RPL8, ANGPTL4, GARS1, SLK, RPL27A, SDK1, SLC38A2, PRKRIP1, RPL7A, RABGEF1, SLC4A7, RPS24, UBC, MYOF, EFNA5, HSPA9, RPL9, HSP90AA1, RPL27, SRRM2
